Srsf3 Compared Iclip Cardiomyocytes GSE123002 1
Mus musculus, Enrichr library RNAseq Automatic GEO Signatures Mouse

Study: GSE123002
Set type: genes differentially expressed between conditions of a GEO RNA-seq study

Up-regulated or higher (250):
Rlim, Ngp, 2310057M21Rik, Imp4, Rack1, Lrp8, Alox5ap, Gm5150, Csf3r, Pfdn1, Etf1, Rps14, Cstb, Txnrd1, Rpl37a, Cd63, Txn1, Med29, Bud31, Otulin, Popdc3, Rps25, AA986860, Anxa2, Nol12,
Rps5, Rpl11, Cwc22, Rps16, Ppia, Cstf3, Ubap1, Gm11517, Ccdc86, Rap1b, Rpl38, Rpl17, Gm15500, Rpl9, Rpl35, Igf2bp2, Polr2l, Rars1, Ythdf2, Rpl36al, Rpl36a, Polr1d, Atg101, Cwc22rt6, RP24-176A1.3, Ier5,
Rpl31-ps8, Gpatch4, Cystm1, Vcf1, Ctps1, Gadd45b, Eaf1, Fstl3, Rpl35a, Rps19, Tlcd2, Psmc4, Ppp1r11, Rrp12, Arf2, Mrpl33, Ubxn1, Cdk9, Psma5, Fem1b, Eif1a, Emc6, Gm19426, Ssr4, Rpl37,
Flnc, Rnf4, Fam32a, Trir, Atp6v1h, Rpl26, Rps16-ps2, Esd, Taldo1, Rps8, Cltb, Hgs, Bola2, Bax, Hspb1, Creb3, Rnps1-ps, Dpy19l2, Mrps18b, Fyb1, Sirpd, Rpl36a-ps2, Rtn4, Plk2, Wdr74,
Eloc, Nop14, Mrpl52, Get4, Prn, Rpl23, Acot9, Cwc22rt2, Fxyd5, Sec22b, Tmem236, Uspl1, Rbm3, Pdap1, Timp1, Fau, Rnf149, Nme1, Rras2, Fdx2, Vps37b, Ssu72, Pfkp, Slc28a1, Nmrk2,
Gda, Spcs3, Hprt1, Wsb2, Prdx6, Chmp4b, Sqstm1, Apobr, Pgs1, Cyb5r1, Rbm8a, Psma7, Tyrobp, Mafk, Ddx56, Tgfbi, Snrpe, Eif4a1, Rpl24, U2af1, Ccl9, Ptpn23, Psmd8, Itgb2, Usp50,
Gm7536, Arln, Gm4332, RP23-419K14.11, Bop1, Rpl37rt, Anapc15, Psmd13, Efhd2, Zfp697, Rps20, Gm10275, Lgmn, Ccr1, Nfil3, Rpl27-ps3, Aspscr1, Dynlt2a2, Cdkn1a, Rps3a1, Bet1l, Myl6, Ftl1, H2bc4, Eif6,
Morf4l2, Ccr2, Tnc, Pakap, Rad54l2, Rpl10a, Fhl1, Msn, Tpd52, Cct3, Rpl29, Rps15a, Coq8b, Erh, Sbds, Btg2, Cwc22rt4, Prkrip1, Mcrip1, Babam2, Gm9843, Rpl32, TCTE3, S100a4, Rps2-ps10,
Btf3, Uck2, Ciao2b, Rps23, H2-DMa, Emb, Eif5a, GM20390, Oser1, Nutf2-ps1, Zswim4, Bst1, Coro1a, Actr3, Nifk, Rpl13a, Tubb4b, Hmox1, Cwc22rt5, Rpl3, Nop58, Cwc22rt7, Rpl22l1, Ubtd1, Rpl27a,
Lmna, Dusp10, Atxn10, Dapk3, Rps27a, Phf5a, Pak1ip1, Rnh1, Dzip3, Mrps10, Sdad1, Aldh1a2, Cwc22rt1, Ran, Wipi2, Dph5, Rpl10a-ps1, Polr3e, Rps28, Ptpn1, Nhp2, Ube2f, Pirb, Tnfrsf12a

Down-regulated or lower (250):
3425401B19Rik Abca2 Abcc8 Abcc9 Ablim1 Acot11 Acss1 Actr3b Adcy5 Ak3 Ank Ank1 Ank2 Anks1 Ano8 Arhgef19 Arhgef9 Asap3 Asb18 Asb2 Atpaf1 Atxn2 Bhlhb9 Cacna1g Cacna1h
Cacnb2 Cand2 Castor2 Cbx7 Ccdc141 Cdh13 Celsr1 Cep128 Cep68 Clasp2 Clstn1 Corin Cpeb3 Ctnnal1 D2hgdh Dcun1d2 Dhrs3 Dip2c Dis3l Dlat Dnajc28 Dpysl4 Dsp Epas1 Epb41l3
Epha4 Ephb1 Esrrg Etl4 Extl1 Fam120c Fam78a Fastkd1 Fbxo3 Fgd4 Fgf16 Fhl2 Fhod3 Fyco1 Gal3st3 Ghr Gja3 Gm13841 Gm14117 Gm15801 Gm28035 Gm5537 Gm8113 Gm8210 Gm8783
Gm9821 Gpam Gpcpd1 Gpd1l Gpr155 Gpr157 Grb10 Gtf2i Gtf3c1 Hdac9 Herpud1 Hmcn1 Hsdl2 Hspa12a Htra3 Ice1 Idua Igdcc4 Il10rb Il15ra Inpp5e Inpp5j Iqsec1 Irs1 Itga1
Ivns1abp Kcnb1 Kcnj11 Kcnj3 Kcnk3 Kcnn2 Klf12 Klf15 Klhdc8a Klhl23 Klhl24 Klhl33 L3hypdh Lama2 Lama5 Ldb3 Lgr6 Lingo3 Lmo7 Lonrf2 Lpin1 Lrrc15 Man2a2 Marveld1 Mdga1
Mfap3l Miga2 Mims1 Mlf1 Mmp15 Mpped2 Msrb2 Mterf2 Mtr Mtus2 Myh7b Mylk3 Myom2 Nceh1 Nedd4 Nfix Nipal3 Nqo2 Nr3c2 Nt5c1a Numa1 Obsl1 Ogn Osbpl1a Osbpl3
Osbpl6 Oxnad1 P2ry1 Pacs1 Pank1 Paqr9 Parp1 Pcsk6 Pde3a Pde4a Pde4d Pde7a Pde7b Perm1 Pfkfb2 Pgam1-ps2 Pgap2 Pgm5 Phtf2 Pik3ip1 Pkdcc Plekha6 Plin3 Pln Ppara
Ppargc1a Ppif Ppip5k2 Ppm1k Ppm1l Ppp1r14c Ppp1r9a Pptc7 Prox1 Prxl2c Psd3 Ptpn3 Ptprs Pygo1 R3hdm2 Rap1gap2 Reep1 Rgs7bp Rilpl1 Rnf150 Rps2 Rps6ka2 Rxrg Ryr2 Sbk1
Scn4a Slc16a10 Slc22a3 Slc25a13 Slc25a34 Slc25a42 Slc38a3 Slc41a1 Slc60a2a Slc9d1 Smtn Smtnl2 Sned1 Sobp Sorbs1 Steap3 Strip2 Stum Syde2 Syt7 Tars3 TAZ Tbc1d4 Tcaim Them6
Tmem135 Tmem179 Tmem64 Tmem65 Tmem82 Tmem94 Tmt1a Tnxb Tpcn1 Trim7 Tspyl4 Ttc21b Ttll1 Txlnb Ubap2 Ube2d1 Vldlr Whrn Zc3h7b Zfp612 Zfp629 Zfp799 Zfp827 Zscan26 Zyg11b
